# CPC003 HCC515 24H-nnc 26-9100-10.0

Organism: Homo sapiens
Source: Enrichr library LINCS L1000 Chem Pert
Set type: genes differentially expressed after treatment with a drug or compound
Resource: https://clue.io/

Up-regulated or higher (44):
- KLRC3 (killer cell lectin like receptor C3)
- NTRK2 (neurotrophic receptor tyrosine kinase 2)
- CLASP2 (cytoplasmic linker associated protein 2)
- PDS5A (PDS5 cohesin associated factor A)
- FRS2 (fibroblast growth factor receptor substrate 2)
- CYP1A2 (cytochrome P450 family 1 subfamily A member 2)
- MAPKBP1 (mitogen-activated protein kinase binding protein 1)
- XPNPEP1 (X-prolyl aminopeptidase 1)
- PGGT1B (protein geranylgeranyltransferase type I subunit beta)
- NOP14-AS1 (NOP14 antisense RNA 1)
- CRTAP (cartilage associated protein)
- ARSD (arylsulfatase D)
- ATN1 (atrophin 1)
- ANKRA2 (ankyrin repeat family A member 2)
- PSMD10 (proteasome 26S subunit, non-ATPase 10)
- IKZF1 (IKAROS family zinc finger 1)
- APOBEC3A (apolipoprotein B mRNA editing enzyme catalytic subunit 3A)
- FBXO7 (F-box protein 7)
- PRPF18 (pre-mRNA processing factor 18)
- CLDND1 (claudin domain containing 1)
- HNRNPH2 (heterogeneous nuclear ribonucleoprotein H2)
- FBXO11 (F-box protein 11)
- HTR5A (5-hydroxytryptamine receptor 5A)
- IFT122 (intraflagellar transport 122)
- KCNA3 (potassium voltage-gated channel subfamily A member 3)
- KIAA0753 (KIAA0753)
- GALR2 (galanin receptor 2)
- ELP4 (elongator acetyltransferase complex subunit 4)
- AK2 (adenylate kinase 2)
- AMDHD2 (amidohydrolase domain containing 2)
- ALOX5AP (arachidonate 5-lipoxygenase activating protein)
- PPP2R5D (protein phosphatase 2 regulatory subunit B'delta)
- ATXN1 (ataxin 1)
- ACOX1 (acyl-CoA oxidase 1)
- KRT5 (keratin 5)
- PKP3 (plakophilin 3)
- KNG1 (kininogen 1)
- CNPPD1 (cyclin Pas1/PHO80 domain containing 1)
- CACNA1D (calcium voltage-gated channel subunit alpha1 D)
- AOX1 (aldehyde oxidase 1)
- ATXN2L (ataxin 2 like)
- CTNNAL1 (catenin alpha like 1)
- CYLD (CYLD lysine 63 deubiquitinase)
- IGHM (immunoglobulin heavy constant mu)

Down-regulated or lower (36):
- AGGF1 (angiogenic factor with G-patch and FHA domains 1)
- AGXT (alanine--glyoxylate aminotransferase)
- AKR1C1 (aldo-keto reductase family 1 member C1)
- AVEN (apoptosis and caspase activation inhibitor)
- BABAM2 (BRISC and BRCA1 A complex member 2)
- CALU (calumenin)
- CCDC33 (coiled-coil domain containing 33)
- CCDC40 (coiled-coil domain 40 molecular ruler complex subunit)
- CD7 (CD7 molecule)
- CDK10 (cyclin dependent kinase 10)
- CHST3 (carbohydrate sulfotransferase 3)
- COCH (cochlin)
- COL8A1 (collagen type VIII alpha 1 chain)
- CPA2 (carboxypeptidase A2)
- DAXX (death domain associated protein)
- DHRS2 (dehydrogenase/reductase 2)
- DNAL4 (dynein axonemal light chain 4)
- DPYD (dihydropyrimidine dehydrogenase)
- ECEL1 (endothelin converting enzyme like 1)
- EPB41L1 (erythrocyte membrane protein band 4.1 like 1)
- ERG28 (ergosterol biosynthesis 28 homolog)
- GAPVD1 (GTPase activating protein and VPS9 domains 1)
- H2AC8 (H2A clustered histone 8)
- HAVCR1 (hepatitis A virus cellular receptor 1)
- HHEX (hematopoietically expressed homeobox)
- IL1R1 (interleukin 1 receptor type 1)
- INHBE (inhibin subunit beta E)
- KDM3A (lysine demethylase 3A)
- MCTP1 (multiple C2 and transmembrane domain containing 1)
- NFIL3 (nuclear factor, interleukin 3 regulated)
- NOLC1 (nucleolar and coiled-body phosphoprotein 1)
- PRB1 (proline rich protein BstNI subfamily 1)
- PSMC6 (proteasome 26S subunit, ATPase 6)
- PTPRC (protein tyrosine phosphatase receptor type C)
- SCRN1 (secernin 1)
- STAMBP (STAM binding protein)
